Organism: Mus musculus
Source: Enrichr library HDSigDB Mouse 2021
Set type: gene signatures collected for Huntington's disease research
Resource: https://www.hdinhd.org/

Genes (537):
Akap6, Gas7, Baiap3, Luc7l2, Nxph1, Apc, Dpp6, Lrig2, Csmd2, Trim9, Cdh18, Csrnp3, Chordc1, Epha6, Eif2ak4, Qrich1, Ptprn, Clcn3, Nyap2, Zfc3h1, Rps6ka3, Pde10a, Atxn1, Nlk, Rph3a,
Rere, Tacr1, Dock7, Rabgap1l, Cntn4, Man2a1, Pbx1, Rims4, Usp34, Kansl1, Jmjd1c, Robo1, Scn1a, Unc80, Hcn1, Ntng1, Pam, Cdk14, Kat6b, Sntg1, Tra2a, Srgap3, Apbb2, Mmp16, Dnm3,
Mdga2, Gria1, Btbd1, Dapk1, Rarb, Pou2f1, Lmo4, Trappc9, Msh3, Atrn, Erbb4, Rapgef4, Ssbp4, Rit2, Kif1a, Colec12, Nipsnap1, Rbfox1, Mapt, Erc1, Phlpp1, Sntg2, Frmd4a, Sst, Dgkb,
Il1rapl1, Cdh13, St6galnac2, Traf3ip2, Dtnb, Otof, Atad2b, Tbc1d12, Syn2, Tmeff2, Pik3cb, Zbtb20, Abca5, Tenm2, Lrrc7, Edil3, Lrrc4c, Tnrc18, Mgat4c, Atp9b, Rnf217, Macrod2, Rab30, Fndc1, Cdc42bpa,
Trip11, Ext1, Ncald, Epha3, Cpeb3, Apoe, Ripor2, Hspa8, Efna5, Ppp2r2b, Ncoa1, Epc1, Hap1, Stmn1, Kcnip4, Cacna2d1, Nlgn1, Tcp11l1, Pcdh9, Srek1, Hacd4, Gsk3b, Me1, Peg3, Ctnnd2,
Brinp3, Gabrb3, Pi4ka, Sgms1, Gnas, Crebbp, Sorbs1, Kirrel3, Rfx7, Csmd3, Kmt2c, Npy, Pcdh11x, Pde4d, Cadps, Gpr158, Setbp1, Grid2, Neto1, mt-Nd2, Sema6d, Slc6a1, Ehbp1, Robo2, Ccser2,
Camkk2, Copg2, Jakmip2, Sbf2, Dlgap1, Epha10, Tmem132d, Unc5d, Phkb, Uhrf2, Fam222a, Unc5c, Gria4, Srgap1, Rab27b, Setd2, Sh3rf1, Plcb4, Vwc2l, Fgf13, Kidins220, Cpe, Thsd7a, Rock1, Ssh2,
Usp29, Scg5, Ppp1r12a, Lcorl, Lrrtm3, Strbp, Klf12, Stat5b, Pmepa1, Ncor1, Arrb1, Basp1, Ttc21b, Samd12, Aff2, Phf21a, Cspg5, Csnk1g1, Shtn1, Grm7, Klhl1, Adar, Pclo, Ralyl, Fgf14,
Tnrc6b, Itpr1, Prr16, Fam184a, Kif2a, Alk, Cntn6, Rora, Auts2, Clpx, Bin1, Osbpl9, Baz2b, Gigyf2, Tmcc3, Kcnmb2, Dnajc1, Nell2, Pcdh15, Dlg1, Rnf38, Atxn7l1, Mkln1, Lrch3, Slc44a5,
Gpc6, P2ry14, Scfd2, Ift88, Usp24, Gabrb1, Cntn5, Fyn, Spag5, Kcnh7, Ctdspl, Ntm, Dgat1, Atxn7, Raph1, Psme4, Nrcam, Dtd1, Sil1, Mdn1, Tmx3, Rbm25, Mcc, Pcp4, Mpdz,
Atp2c1, Srsf7, Pak3, Ank2, Foxp1, Abcc5, Magi1, Cst3, Igsf21, Ckb, Pard3, Pdzrn4, Abr, Tmem191, Hmgb1, Frmpd4, Golm2, Slc35f4, Cdh20, Sorbs2, Zc3h12b, Kcnc2, Tanc2, Rap1gap, Dennd1a,
Mbd5, Osbpl6, Aste1, Prkce, Ahi1, Hdac4, Scg2, Acat1, Snap25, Kcng3, Adgrb3, Tox, Tox3, Thrb, Htr2c, Ptprd, Sptbn4, Ptprt, Bbx, B3galt1, Ankrd24, Scaper, Atp2b1, Cnot10, Arhgap18,
Nos1, Ank3, Lrrn1, Dlg2, Camta1, Gng2, Arhgap39, Kpna3, Fam135a, Pnisr, Epha4, Pde8b, Xpr1, Garnl3, Fgfr2, Sdk1, Gsdme, Rgs17, Scn9a, Rabgap1, Nnat, Srsf5, Chsy3, Fam110b, Tef,
Strn3, Plekha5, Unc79, Plcl2, Kcnb2, Fli1, Ncoa5, Gulp1, Cntnap2, Pcdh7, Ptn, Lrrtm4, Adgrl3, Vps13b, Bcas3, Ccar1, Smchd1, Dach1, Trip12, Cit, Ccnt2, Cadm2, Lmtk3, Mef2c, Nol4,
Ascc3, Grin2a, Apba2, Rims3, Klhl29, Usp47, Mapk10, Polb, Akap9, Sik3, Ttr, Slc22a17, Msi2, Uty, Chd2, Ica1, Arhgap32, Herc4, St6gal2, Ndfip1, Ube3c, Nrg3, Focad, Fam193a, Atp11b,
Ints8, Ttll5, Mid1, Shisa9, Spock1, Ppp3cc, Ptpn9, Enah, Rgs7bp, Cmip, Sgcz, Glp2r, Nsd3, Kcnq1, Sdccag8, Klf8, Nav3, Magi2, Ppib, Esrrg, Rtn1, Tmem132b, Trpc7, Dok6, Uvrag,
Galntl6, Gabra3, Phf24, Rbm6, Kif21a, Fhit, Clstn2, Ralgapb, Gpr88, Syt6, Grik1, Cdh11, Pfkp, Rb1, Kcnma1, Ncam2, St3gal4, Dlc1, Atp13a3, Lmo3, Eml6, Nsd2, Taf15, Zmiz1, Cdh10,
Pgrmc1, Lims1, Hdac9, Rnf150, Rbm28, Ghr, Mark3, Slc25a36, Ankrd6, Rev3l, Ppfia2, Col25a1, Sorcs1, Sox6, Gpatch8, Apba1, Dmd, Phlpp2, Ubr2, Gmds, Lrba, Kcnc1, Grin3a, Rassf3, Cog5,
Apoo, Ptprs, Fus, Ggnbp2, Map7d2, Scn2a, Tbc1d30, Macrod1, Ndst4, Mycbp2, Btbd9, Rufy3, Ntn4, Wdfy3, Cltc, Tusc3, Prrc2c, Bclaf1, Rfx3, Ppp3ca, Sdha, Trim2, Bcl11b, Kat6a, Dnah9,
Il1rapl2, Atp11c, Dst, Wwc1, Vmp1, Slc25a23, Cstf3, Epha7, Gramd1b, Runx1t1, Pafah1b1, Dnajc6, Myo5a, Epo, Upp2, Cacnb4, Mapk1, Ralgapa2, Myo5b, Ttll11, Cep112, Sltm, Large1, Txndc16, Ammecr1,
Dock10, Chrm2, Oxct1, Pnkd, Mpp7, Pde4b, Ano4, Exoc4, Olfm2, Flrt2, Kdm4c, Klhl32, Nmnat2, Znrf2, Hhip, Ablim3, Nebl, Cop1, Swt1, Cdh9, Nkain2, Ankrd12, Rasa1, Magi3, Nfasc,
Myo9a, Cdh12, Dach2, Dzip1, Cygb, Snap91, Khdrbs3, Iqgap1, mt-Nd4, Snx21, Dlgap2, Jakmip1

Gene set: Genes Changed In Sst/Npy-expressing Interneurons Of R6/2 Vs WT PMID32681824
Study: PMID:32681824
